Class Gata3 Reprograms Gain GSE99479 5
Homo sapiens, Enrichr library RNAseq Automatic GEO Signatures Human

Study: GSE99479
Set type: genes differentially expressed between conditions of a GEO RNA-seq study

Up-regulated or higher (250):
AARS1, ACAT2, ACOX2, ACTA2, ADGRL2, ADGRV1, AGO2, AHNAK, AIF1L, ALDH1L2, ANP32B, AP1G1, ARHGAP32, ARPC3, ATMIN, ATP5F1B, ATP5MC2, ATP5PO, ATXN1L, ATXN7L3B, AZGP1, BIRC6, BTF3, C1orf21, C1QBP,
C8orf33, CCNB1, CCNB2, CCT5, CD36, CDC20, CDC25B, CDC42EP3, CDCA8, CDH1, CDH3, CDK4, CDKN3, CDYL2, CENPN, CFDP1, CHN1, CLIC6, CNBP, COPZ1, CORO1C, CS, CT45A3, CTC-432M15.3, CTCF,
CTDSP2, CYB5B, CYP1A1, DBI, DCTN2, DDX19B, DERA, DIP2B, DKC1, DMD, DSP, DST, DTD1, DUSP4, DYNC1H1, EEF1A1, EIF3H, EIF4A1, EIF4B, EP300, EP400, EPS8, EXOSC6, FADS1, FADS2,
FARSB, FBL, FDFT1, FKBP10, FLNA, FOXM1, FXYD3, GARS1, GFRA1, GINS2, GLG1, GSTO1, H3-3B, HECTD4, HERC1, HIPK2, HLA-B, HMGN2, HNRNPA1, HSBP1, HTT, HUWE1, IFT46, IMPDH2, KARS1,
KCNJ2, KIF20A, KMT2A, KMT2D, KRT80, LDHA, LDHB, LMNB1, LRATD2, LY6E, MACF1, MCAM, MDGA1, MDN1, METTL1, MGA, MMAB, MRPL13, MTHFD1, MTHFD1L, MVK, MYL6, MYO1B, MYO1D, NACA,
NCAPD2, NCF2, NDE1, NDUFA12, NDUFB9, NFATC3, NIP7, NIPAL4, NLGN4X, NOB1, NPM1, NSD1, NUP37, NUTF2, NYNRIN, OLFML2A, PA2G4, PCBP2, PCLO, PDPR, PEG10, PHLPP2, PLP2, POLR3B, PPIA,
PRIM1, PRKAG1, PRKDC, PRPS1, PSAT1, PSMA6, PSMB2, PSMD7, PSMD9, PTTG1, PWWP3B, PYM1, RACGAP1, RAN, RBMS2, RFWD3, RNF10, RNF41, RP11-449H3.3, RP11-651P23.4, RPL14, RPL17, RPL21, RPL24, RPL26,
RPL30, RPL36A, RPL37, RPL39, RPL4, RPL41, RPL5, RPL6, RPL7, RPL9, RPLP0, RPS15A, RPS23, RPS24, RPS26, RPS27A, RPS3A, RPS4X, RPS6, RPS7, RPS8, SACK1D, SCD, SEMA6A, SENP1,
SERPINA6, SF3A3, SF3B3, SHMT2, SKAP2, SLC25A3, SLC2A3P1, SMARCC1, SMARCD1, SNRPF, SNRPG, SORL1, SP1, SPRYD4, SQLE, SSRP1, STRAP, SULF1, SYNE2, TATDN1, TEX13C, THG1L, TMEM52B, TMSB4X, TP53I11,
TP53I3, TRIM29, TSFM, TUBA1A, TUBA1B, TUBA1C, TUBB2B, TYMS, UBC, UBE2N, UBR4, UNC119B, UNG, UTP20, UTP4, VDR, VPS4A, VRK1, WLS, XRCC6, XYLT1, YLPM1, ZCRB1, ZFHX3, ZNF512

Down-regulated or lower (250):
ABAT, ABCA12, ABCB10, ABCC12, ABCC5, ACBD3, ACSS1, ADAMTS15, ADGRB2, ALCAM, ANAPC2, ANKRD10, AP000769.1, AP1S2, APBB2, ARL4D, ARMCX2, ARPC5, ARV1, ASAH1, ATP1B1, BAMBI, BCL6, BIVM, BNIPL,
BPNT1, BROX, CA12, CACNA1D, CADM1, CALCOCO1, CAP2, CAPN2, CCL28, CCNG2, CCNL2, CD164, CD24, CD46, CD74, CDC16, CDC20B, CDK5RAP3, CES3, CGGBP1, CLU, COL7A1, CREBZF, CRIM1, CTSF,
CUL4A, CYBC1, CYP4Z2P, DCUN1D1, DNAJC3, DPH7, EEF1A2, EGLN3, EME2, ENAH, ENGASE, ERBB2, ERO1B, EXOC7, EXOC8, FAM156A, FAM8A1, FARP1, FBF1, FBXO28, FLVCR1, FN3K, GALC, GAS6, GASK1A,
GBA1, GGT1, GJA1, GMFB, GNPAT, GOLT1B, GPHRA, GPNMB, GPR137B, GSTM2, H2AC6, H3-3A, H4C8, HERC2P2, HEXA, HOXB3, HSPH1, IARS2, IGFBP5, IL6ST, INPP5E, INPP5J, INPPL1, IRF2BP2, ITGAV,
ITM2B, ITPKB, KAT2A, KCNK2, KCNK6, KCNMA1, KCTD3, KDM4B, KHDC4, KIFC2, KLHL24, LAMB2, LAMC1, LAMP1, LBR, LEPR, LGALS8, LIG4, LMBRD2, LPGAT1, LRIG1, LRRC14, LRRC75B, LRRN1, LRRN3,
LZTR1, MAN1B1, MAN2A2, MAP6D1, MCF2L, MCL1, MFSD1, MIA3, MIGA2, MINDY1, MRNIP, MT-ATP6, MT-ND2, MT-ND4, MTATP6P1, MTND2P28, NAALADL2, NADSYN1, NBPF15, NCSTN, NDFIP2, NDN, NECAB3, NFATC4, NPEPPS,
NPNT, NPY1R, NSUN5P2, NXPH3, P4HTM, PABPC1L, PBXIP1, PCED1A, PEX11B, PHYH, PIP, PLA2G4F, PLK2, PLXNA3, POMT1, PPOX, PPP2R5A, PPT1, PRAME, PRPF3, PTGES, PXDN, PXMP4, PYCR2, RAB29,
RAP2A, RAP2C, RB1, RBM26, RBM34, RCOR3, RESF1, RETREG1, RGL2, RHOBTB3, RHPN1, RIPOR3, RSRP1, SASH1, SCAMP1, SCARA3, SCIN, SCPEP1, SDE2, SEC31B, SELENBP1, SEPTIN8, SGSH, SGSM2, SH3GLB2,
SLC12A7, SLC25A29, SLC26A6, SLC46A3, SLC47A1, SLC7A8, SLFN13, SMYD2, SOWAHA, SPOCD1, SPRTN, SPTLC2, SRP9, SSTR2, STC1, STC2, STS, SULT1A1, SUN1, SYT12, TARBP1, TCIRG1, TDRD5, TFDP1, THBS1,
THBS3, TM9SF2, TMC6, TMEM175, TMEM184A, TMEM63B, TOMM20, TPP2, TRIM11, TRIM17, TSNAX, TTC14, TTLL3, TUBG2, UAP1L1, UBL3, UGCG, ULK3, VAMP4, VPS35L, VTCN1, WDR26, WDR90, WWC3, ZSWIM8
